Set: IRAK4 knockdown 96h PC3
Species: Homo sapiens
Database: Enrichr library L1000 Kinase and GPCR Perturbations
Set type: genes differentially expressed after knockdown, knockout, mutation or overexpression of the named gene
Resource: https://clue.io/

Up-regulated or higher (300):
SCN8A, DHRS7, OTOF, MINK1, MINDY3, MAP1A, FBXO24, PSG4, FAM153A, CPS1-IT1, DDO, PLSCR2, CYP21A2, IKZF1, LIMK2, IFT122, ACTL7B, FAM182B, GKN1, TCP1, CBLB, HINFP, IKBKB, NTN3, FAM120A,
TSSK1B, KRT36, DIABLO, STK17A, TNNI3K, MYL12B, TFIP11, LOC729164, LHX2, GRIN1, TLR6, RAB31, SUSD6, VAMP5, FAM66D, LRRFIP1, HIPK1, CHAD, METAP2, KIAA1549L, RRN3, POR, EXTL1, MVP, ANKRD2,
PLEKHB2, C2orf42, KATNB1, PADI2, CASKIN2, HIF1AN, PLA2G2E, EDN3, KRT4, RGS7, MLN, TFF2, WSCD1, HMGCR, ZC2HC1C, POM121L9P, FNDC8, GFI1, PIK3R4, GFOD1, CBARP, PGK2, TMEM238L, GK2, PAFAH2,
GML, MED31, CST8, LDHAL6B, ZNF787, MRPL41, PRKAR1B, KCNJ10, PNPO, AAK1, CCDC70, SCRT1, KCNC1, RERE, ACRV1, PIWIL2, ZNF335, MROH7, PPARD, PRPS1L1, CRYGA, MS4A5, TMC7, CYLC1, PPP1CA,
LOC440792, CACNA1I, FGFR4, SCTR, PSMD11, HSD17B7, P2RX6, CDX4, CPLANE2, WNT6, HTR1B, ARPC3, DCHS2, RAB3GAP2, SPEF1, EIF1AY, MKNK1, CTNNA3, CDH20, UTY, DGCR5, NELFA, SLC6A20, RPLP2, CLCN4,
KDM4D, PRKAA1, TADA3, STC1, AGTPBP1, GOLGA8G, CCT8L2, TTPAL, LOC100130741, TUBA8, TNIP2, AKAP3, TLR4, ZSCAN32, ADRB1, GJA9, ZC3H3, TRIM31, SSNA1, ADGRL3, STRA6, CDKL2, ZIM2, RSPH6A, GSG1,
SCO2, SCIN, DNAJC8, LINC01711, CRYBA4, LARGE1, ATP4A, ADAM11, NCR1, COPE, FLCN, DRD4, CATSPERG, PISD, ACHE, EXOC7, ACTL7A, KRT35, KCNQ4, MEAK7, FAM174B, CREBBP, UBQLN3, CAMKK2, RNFT1,
ZNF205-AS1, SNTB2, DMRT1, CD7, IRGC, CASP8, MPIG6B, SMARCA5, CEP152, KLF17P1, TUBB4A, ANKMY1, MAU2, EPN2, MRPL52, NLGN3, GPR25, P2RY6, SLC38A7, SMCP, PURG, KLHL20, SPATA1, HOXA6, LIN7A,
SOCS7, CYRIB, EIF5B, CNPPD1, B3GNT3, FAM182A, TSKS, ODF1, GRM3, TFDP3, CYLC2, CPLX2, ZFYVE21, SLC5A2, SECISBP2, C12orf43, GABRA6, CCDC87, LDB1, ABI3BP, ARSJ, DNMT3L, SDHD, CDC14A, GUCY2F,
PAX8, FGF8, CEMIP2, ANKRD7, GRM8, NYX, FCAR, VDAC3, H4C7, CCNG2, METTL4, ECHDC3, OR7E19P, GRK4, CBLIF, DOP1B, MBTPS1, PLEKHA6, GPX1, TTI2, RBBP5, SQSTM1, ROM1, PPP1R2C, MMACHC,
GCNT1, TCP11, NF1, DDX4, MISP, DNM2, RBMXL2, SCNN1B, DUSP13B, SBF1, STAM2, SYNGR4, RPL17, ANK1, KSR1, CFAP46, JAKMIP2, PLEKHA8P1, SHMT1, LUZP1, CFAP74, CSNK1G1, PRM1, SLC52A2, NPHP4,
BRDT, PLP2, RNF114, KRT31, GALR1, TBCB, COA1, PRSS23, CAMK1G, ACSBG2, GABRB3, ERICH1, ARHGEF38, LOC220077, NMRK2, TRAPPC10, EEF1AKMT2, IFNW1, C22orf31, TFF3, ATXN2L, IZUMO4, TDG, SPATA6L, PIP5K1B

Down-regulated or lower (300):
AAMP, AARS1, ACAP2, ACOXL, ADAP1, ADCY10, ADRA1A, ADRA1B, AKAP6, AKR1C4, ALDH8A1, AMBRA1, AMELY, AMN, ANP32CP, AP3M2, AP4E1, APPL1, ARIH2, ARMCX4, ASMT, ASPM, AZGP1P1, BCAS3, BIRC5,
BLOC1S1, BOK, BORCS6, BTN2A1, BTRC, C13ORF41, C14ORF56, C1QL1, CABP5, CALM2, CALML4, CANT1, CCDC144A, CCDC22, CCNK, CD38, CDC25C, CDCA3, CDH9, CELA3A, CEP97, CFB, CGGBP1, CHAF1A, CLNS1A,
COL1A1, COQ7, CRELD2, CRHR2, CSK, CTCF, CXXC4, CYP4A11, DBH, DGKE, DHRS12, DKFZP434C153, DPYSL4, DVL3, E2F1, ECE2, EDN1, ELK4, ENOPH1, EPHA5, EPM2A, ERCC6L, EWSR1, EXT1, F11,
FABP2, FAM76A, FANCA, FANCI, FBXO42, FBXO5, FETUB, FGF23, FLT3LG, FOXL1, FUBP1, FZR1, G3BP2, GAB1, GABARAPL3, GDAP1L1, GFRA1, GJA3, GLP1R, GNGT1, GPKOW, GPR50, GPR68, GPR75, GRIN2B,
GRK6, GSN-AS1, H2AC15, H2BC13, H2BC17, H2BC3, H4C13, HEXA-AS1, HNF1A, HNRNPA3P1, HNRNPUL2, HOXD9, HPSE2, HRG, HRH3, HSD17B11, IDH3G, IFNA10, IFNA14, IFNA6, IL27RA, IL5RA, IMPG2, INHBC, INPP5K,
IPO9, IRX4, KCNA4, KCNK13, KDELR2, KDM4B, KIAA0087, KIF22, KIF4A, KLF8, KLHL35, KRT83, LAD1, LARP7, LATS1, LBR, LCAT, LINC00115, LINC00837, LINC01558, LINS1, LOC100130331, LOC100131510, LOC100287483, LOC100507619,
LOC646934, LPAL2, LRCH4, LYN, MAGEB1, MAGEC2, MANBA, MAP1S, MAP3K14, MAPK11, MCM3AP, MDH2, MDM4, MED16, MED9, METTL17, MKI67, MMS19, MORC1, MRM1, MRPL19, MRPS14, MSH4, MSL1, MYBL1,
MZF1, NAT8, NEDD8, NEK7, NELL1, NFYC, NKIRAS2, NKX3-1, NOTCH1, NPY2R, NR6A1, NRAS, NRF1, NSMCE4A, NXF2, OR1G1, OR2B6, OR2F2, OTUD7B, P2RX3, PBRM1, PCDH11X, PCMT1, PGRMC1, PJA1,
PLG, PLGRKT, PMVK, POLR2I, POLR2K, PPP2R5A, PRDM16, PRMT2, PRR3, PSTPIP1, PVT1, PYGO1, QSER1, RAB40A, RBM26, RBM39, RCE1, RFC4, RFC5, RFX3, RPA2, RPL10, RPL10A, RPL39, RPL7,
RPLP0, RPRD1A, RPS18, RPS20, RPS23, RPS6, RRH, RRS1, SAA3P, SENP5, SERPINB9, SF3A3, SGF29, SH3TC2, SLC15A1, SLC17A1, SLC25A31, SLC28A1, SLC2A2, SLC5A4, SLC5A5, SLC6A2, SMC1A, SMC2, SP100,
STARD8, STIL, STK16, SYPL1, SYT5, TAF1B, TAS2R7, TBX2, TBX6, TCP11L1, TEDC2, TEX28, TLX2, TMEM87A, TMLHE, TMPRSS5, TNFRSF14, TNK2, TRADD, TRAV8-3, TRMT61A, TROAP, TRPC2, TSC22D3, TXNRD2,
UBE2C, UBE4B, UNKL, URB1, VIPR2, WASHC4, WDR33, WRAP73, YY1AP1, YY2, ZBTB33, ZC3H13, ZFP2, ZFYVE9, ZIC4, ZKSCAN8, ZNF214, ZNF263, ZNF3, ZNF343, ZNF550, ZNF614, ZNF696, ZNF749, ZNF768
